# CPC008 VCAP 6H-BRD-K40441731-10.0

Organism: Homo sapiens
Source: Enrichr library LINCS L1000 Chem Pert
Set type: genes differentially expressed after treatment with a drug or compound
Resource: https://clue.io/

Up-regulated or higher (7):
ALDH4A1, ASMT, ATXN7L1, BABAM2, CRB1, MIF, MPC2

Down-regulated or lower (24):
- ABL1 (ABL proto-oncogene 1, non-receptor tyrosine kinase)
- ARHGAP28 (Rho GTPase activating protein 28)
- BATF (basic leucine zipper ATF-like transcription factor)
- BPHL (biphenyl hydrolase like)
- CA12 (carbonic anhydrase 12)
- CBFA2T2 (CBFA2/RUNX1 partner transcriptional co-repressor 2)
- CFAP45 (cilia and flagella associated protein 45)
- COPS7B (COP9 signalosome subunit 7B)
- DLGAP1 (DLG associated protein 1)
- DSG2 (desmoglein 2)
- EP400 (E1A binding protein p400)
- HUNK (hormonally up-regulated Neu-associated kinase)
- HUS1 (HUS1 checkpoint clamp component)
- KRIT1 (KRIT1 ankyrin repeat containing)
- NAXD (NAD(P)HX dehydratase)
- NENF (neudesin neurotrophic factor)
- NOTCH1 (notch receptor 1)
- NPRL3 (NPR3 like, GATOR1 complex subunit)
- PIGF (phosphatidylinositol glycan anchor biosynthesis class F)
- PROM1 (prominin 1)
- TBC1D1 (TBC1 domain family member 1)
- TOX4 (TOX high mobility group box family member 4)
- ZNF821 (zinc finger protein 821)
- ZNF83 (zinc finger protein 83)
